Organism: Homo sapiens
Source: Enrichr library LINCS L1000 Chem Pert
Set type: genes differentially expressed after treatment with a drug or compound
Resource: https://clue.io/

Up-regulated or higher (108):
AASS, ABCD3, ACO2, ADAM18, AKAP8L, AKAP9, ALDOB, AMT, AMZ2, ANKRA2, AP2S1, AQP1, AURKA, AVEN, BAG4, BSPRY, BTD, C11orf71, C5, C6orf62, CAPN10, CCDC59, CCL25, CD44, CDHR1,
CILP, COPS8, COPZ2, CTDP1, DAG1, DCTN5, DDX4, DICER1, DMAC2, DPT, DR1, DSG2, ERLIN1, FBL, FN1, FNBP1, FOXC2, FSCN1, GAPDH, GYS1, HADHA, HEMK1, HNF4G, HSP90B1, HSPH1,
IGFBP1, IGHM, LAP3, MELK, MYCBP, NABP1, NOP14-AS1, NR0B1, NR0B2, NR2E3, NREP, PHGDH, PKLR, PLCB3, PLSCR2, PLXDC1, PLXNA1, PMM2, PODXL, POLG2, POLR3F, PRCP, PTK2B, PTPRJ, RFPL2,
RFX1, RHOV, RITA1, RPL18, RPL31, SIKE1, SLC22A1, SLC29A1, SLC30A10, SLC38A7, SLC3A2, SMYD3, SOD2, SPINK2, SPPL2B, SQLE, SRGN, SSTR3, STXBP2, SYNGR3, TAF4, TBC1D1, TCP10L3, TMEM258, TMEM97,
TRIM13, UBE2C, UBE3B, UBQLN2, WASHC3, XBP1, XRCC4, ZNF586

Down-regulated or lower (38):
ABCA6, ANK1, API5, ASAP3, ASGR1, CCL5, CD3E, CDC42EP1, CDK5R1, CETN2, CHIC2, CHODL, CPNE6, CRIPT, CRLF1, DLGAP1, EAF2, EGFR, EIF1, ERVMER34-1, FDFT1, FERMT2, FSD1, GALE, HIP1R,
HTR3A, KCTD5, LAGE3, NUP188, PC, PHKG2, PPP2R5D, RAC2, RBCK1, SCP2, SLC35A1, SPTLC2, TACC2

Gene list: CPC006 CORL23 6H-manumycin a-9.08
